LJP005 MCF10A 24H-PLX-4720-10
Homo sapiens, Enrichr library LINCS L1000 Chem Pert

Set type: genes differentially expressed after treatment with a drug or compound
Resource: https://clue.io/

Up-regulated or higher (86):
AARS1 ACTC1 ACTG2 AQP1 AQP3 AREG ASNS ASS1 ATF4 ATP2B1 AUTS2 CA1 CARS1 CBS CCNA1 CD44 CDC42BPA CDC50B CDH1 CLC CPE CSTA CXCL14 DUSP1 DUSP5
DUSP6 EIF4EBP1 ENPP1 EPRS1 FCGBP FKBP11 FRY GADD45A GARS1 GCLC GLRX HERPUD1 HPGD IDO1 IFITM1 ITM2A JUN KDM3A KYNU MAN2A1 MAP4K4 MARS1 MAST4 MEIS2 MFAP5
MTHFD2 MXI1 NAV2 NEB NELL2 NIBAN1 NT5E PAN2 PCK2 PHGDH PHLDA1 PRUNE2 PSAT1 PYCR1 SHMT2 SLC14A1 SLC35E2B SLC38A1 SLC3A2 SLC7A11 SOWAHC STC1 STX1A TFPI2 TMEM176B
TSC22D3 TUBB2A USO1 VCAN VEGFA VNN1 WARS1 XBP1 XIST XPOT YARS1

Down-regulated or lower (50):
ADRB2, ARHGDIA, ATP1B3, ATP6V0E1, CALR, CBFB, CBR3, CCDC85B, CCN3, CDK2AP1, CDK2AP2, CLU, CXCL8, CYP1B1, EMP3, FADS1, FASN, GADD45B, GNB2, GPRC5A, HSPB1, IFI30, IL32, KRT7, LCN2,
LPL, LTF, MARCKSL1, MCAM, MMP7, NR2F1, NR2F2, NUTF2, PARP2, PRAME, RPL37A, S100A7, S100A8, S100A9, SCARB1, SCD, SRGN, SRSF6, SUPV3L1, TAGLN2, TECR, TFRC, TKT, TLR4, ZIC1
